Organism: Homo sapiens
Source: Enrichr library LINCS L1000 Chem Pert
Set type: genes differentially expressed after treatment with a drug or compound
Resource: https://clue.io/

Up-regulated or higher (110):
- PPFIBP2 (PPFIB scaffold protein 2)
- HSD17B11 (hydroxysteroid 17-beta dehydrogenase 11)
- PLXDC1 (plexin domain containing 1)
- LEPR (leptin receptor)
- LOC100508797
- SIGLEC8 (sialic acid binding Ig like lectin 8)
- HEMK1 (HemK methyltransferase 1, mitochondrial release factors N(5)-glutamine)
- GPR22 (G protein-coupled receptor 22)
- MTMR7 (myotubularin related protein 7)
- RPL18 (ribosomal protein L18)
- EDA2R (ectodysplasin A2 receptor)
- NPHP4 (nephrocystin 4)
- ADSL (adenylosuccinate lyase)
- TM4SF1 (transmembrane 4 L six family member 1)
- OGT (O-linked N-acetylglucosamine (GlcNAc) transferase)
- NCR3 (natural cytotoxicity triggering receptor 3)
- IL16 (interleukin 16)
- PKLR (pyruvate kinase L/R)
- TCP10L3 (t-complex 10 like 3 (pseudogene))
- PHKB (phosphorylase kinase regulatory subunit beta)
- AKR1A1 (aldo-keto reductase family 1 member A1)
- STAMBP (STAM binding protein)
- COCH (cochlin)
- SRGN (serglycin)
- PRPH (peripherin)
- NR0B1 (nuclear receptor subfamily 0 group B member 1)
- NPM1 (nucleophosmin 1)
- TCTN1 (tectonic family member 1)
- ASGR2 (asialoglycoprotein receptor 2)
- OR1D2 (olfactory receptor family 1 subfamily D member 2)
- PPFIBP1 (PPFIB scaffold protein 1)
- CA4 (carbonic anhydrase 4)
- NABP1 (nucleic acid binding protein 1)
- AFF1 (ALF transcription elongation factor 1)
- PLSCR2 (phospholipid scramblase 2)
- EBLN2 (endogenous Bornavirus like nucleoprotein 2)
- C5 (complement C5)
- PTMA (prothymosin alpha)
- BHLHE40 (basic helix-loop-helix family member e40)
- CLCNKB (chloride voltage-gated channel Kb)
- PLXNA1 (plexin A1)
- RAD50 (RAD50 double strand break repair protein)
- RTN3 (reticulon 3)
- PRAF2 (PRA1 domain family member 2)
- SQLE (squalene epoxidase)
- LAMB1 (laminin subunit beta 1)
- ACSF2 (acyl-CoA synthetase family member 2)
- ADCY3 (adenylate cyclase 3)
- SLC29A1 (solute carrier family 29 member 1 (Augustine blood group))
- CCR9 (C-C motif chemokine receptor 9)
- MNAT1 (MNAT1 component of CDK activating kinase)
- NPAS1 (neuronal PAS domain protein 1)
- IFI44L (interferon induced protein 44 like)
- LOX (lysyl oxidase)
- AGL (amylo-alpha-1,6-glucosidase and 4-alpha-glucanotransferase)
- NOX4 (NADPH oxidase 4)
- LDLRAP1 (low density lipoprotein receptor adaptor protein 1)
- AMACR (alpha-methylacyl-CoA racemase)
- RNASEH2A (ribonuclease H2 subunit A)
- PTP4A2 (protein tyrosine phosphatase 4A2)
- UBE2C (ubiquitin conjugating enzyme E2 C)
- CTBP2 (C-terminal binding protein 2)
- AP2S1 (adaptor related protein complex 2 subunit sigma 1)
- RPAP1 (RNA polymerase II associated protein 1)
- LOC100505650
- FGF14 (fibroblast growth factor 14)
- SLC38A7 (solute carrier family 38 member 7)
- ITGA2B (integrin subunit alpha 2b)
- ALG12 (ALG12 alpha-1,6-mannosyltransferase)
- ADH5 (alcohol dehydrogenase 5 (class III), chi polypeptide)
- NOC2L (NOC2 like nucleolar associated transcriptional repressor)
- SLC22A1 (solute carrier family 22 member 1)
- TGM2 (transglutaminase 2)
- SRC (SRC proto-oncogene, non-receptor tyrosine kinase)
- MARCKS (myristoylated alanine rich protein kinase C substrate)
- APOE (apolipoprotein E)
- EIF3J (eukaryotic translation initiation factor 3 subunit J)
- MAPRE3 (microtubule associated protein RP/EB family member 3)
- BRCA2 (BRCA2 DNA repair associated)
- ATP2B1 (ATPase plasma membrane Ca2+ transporting 1)
- NR0B2 (nuclear receptor subfamily 0 group B member 2)
- RFPL2 (ret finger protein like 2)
- RFX1 (regulatory factor X1)
- PRC1 (protein regulator of cytokinesis 1)
- ITFG2 (integrin alpha FG-GAP repeat containing 2)
- RNF19A (ring finger protein 19A, RBR E3 ubiquitin protein ligase)
- BCL6 (BCL6 transcription repressor)
- TRPM3 (transient receptor potential cation channel subfamily M member 3)
- SPICE1 (spindle and centriole associated protein 1)
- SPPL2B (signal peptide peptidase like 2B)
- PPP1R14B (protein phosphatase 1 regulatory inhibitor subunit 14B)
- SLC3A2 (solute carrier family 3 member 2)
- CCKAR (cholecystokinin A receptor)
- CTNNAL1 (catenin alpha like 1)
- NPR1 (natriuretic peptide receptor 1)
- POGLUT2 (protein O-glucosyltransferase 2)
- UBAP2L (ubiquitin associated protein 2 like)
- WASHC3 (WASH complex subunit 3)
- ATXN2L (ataxin 2 like)
- DYRK1B (dual specificity tyrosine phosphorylation regulated kinase 1B)
- CD4 (CD4 molecule)
- SYK (spleen associated tyrosine kinase)
- CLN8 (CLN8 transmembrane ER and ERGIC protein)
- SMYD3 (SET and MYND domain containing 3)
- TBC1D1 (TBC1 domain family member 1)
- PATJ (PATJ crumbs cell polarity complex component)
- GPATCH8 (G-patch domain containing 8)
- TAOK2 (TAO kinase 2)
- HDAC6 (histone deacetylase 6)
- LOXL2 (lysyl oxidase like 2)

Down-regulated or lower (54):
BTD, SCP2, SLC35F2, AKTIP, CTSS, SATB1, CRYZ, CCL5, ACYP2, ZNF451, TSPAN4, BGN, GRB10, BTBD7, ARHGEF2, ADAM20, ADCY2, BTC, GGA1, RFX5, GNPDA1, ARHGAP28, DHRS9, CRIM1, ALOX5,
BABAM2, AP3D1, CCL18, HADH, CALM3, CA12, BCR, HAVCR1, OXCT1, PPWD1, DTNA, EPB41L2, PIK3C2B, CHST3, DHRS2, FAM13A, NOP14-AS1, ESRRA, ACO2, ATXN7L1, ESS2, UBE2L6, ASS1, FAT1, UFM1,
EIF3M, CGREF1, COPB2, EHMT1

Set: CPC004 HA1E 6H-selamectin-10.0
